BE-29-DG26_0.01uM
Homo sapiens, Harmonizome dataset NIBR DRUG-seq U2OS MoA Box Gene Expression Profiles

Dose=0.01uM, Varespladib, Secretory Phospholipase A2 (sPLA2) Inhibitors targeting PLA2G1B, PLA2G2A, PLA2G5, PLA2G2D, PLA2G2E, PLA2G7, PLA2G6, PLA2R1, PLA2G3, PLA2G12A, PLA2G12B, PLA2G4F, PLA2G2C (Novartis, 155815)

Link: https://pubchem.ncbi.nlm.nih.gov/compound/155815
Set type: drug perturbation
Association: gene-drug perturbation associations by differential expression of gene following drug perturbation
Measurement: gene expression by RNA-seq

Increased expression (3):
- TIMM8B (translocase of inner mitochondrial membrane 8 homolog B)
- MYL6 (myosin light chain 6)
- RPL11 (ribosomal protein L11)

Decreased expression (1):
DSN1
